Gene set: LJP009 A549 24H-BI-2536-10
Species: Homo sapiens
Database: Enrichr library LINCS L1000 Chem Pert
Set type: genes differentially expressed after treatment with a drug or compound
Resource: https://clue.io/

Up-regulated or higher (83):
ACAT2 ACKR4 ACSL1 ALDOC AREG ASAH1 ASS1 BTG2 CAMK2N1 CBS CHN2 COLEC12 CPA3 CPE CST3 CTSK CTSS CYP51A1 DHCR24 DHCR7 DIAPH2 ENTPD1 FDFT1 FDPS FEZ1
FGFR2 FRY FTH1 FXYD3 GAS1 GPNMB GPX4 GSTA1 HMGCR HTRA1 IDI1 IDS INSIG1 KCNJ2 LAMP2 LDOC1 LGALS4 LPIN1 LSS MAF MAN1A1 MAOA MAP7 MEIS1 MFAP5
MSMO1 NEU1 NSDHL PCK2 PDE4DIP PLCB1 PRDX2 PRUNE2 PSAP PSD3 PTGS2 RAP1GAP REG1A SC5D SCD SLC12A2 SLC1A1 SLC2A6 SLC38A1 SLC6A8 SPP1 SQLE SSR4 TFAP2A TPBG
TPP1 TSC22D3 TXNIP VAT1 VEGFA YPEL5 ZMAT3 ZNF91

Down-regulated or lower (73):
AKAP12, AMD1, ANP32E, AURKA, AURKB, BIRC5, BRCA1, BUB1, CCN2, CCNA2, CCND3, CDC20, CDC25A, CDK1, CENPA, CEP55, CHI3L2, CKS1B, CNN3, COL3A1, CSE1L, CTNNAL1, DKK1, DLGAP5, DTL,
FOSL1, GGH, GINS2, H2AX, ID1, ID2, ID3, ILF3, JPT1, KIF11, KIF14, KIF18B, KIF20A, KRT7, LMNB1, MAD2L1, MCM10, MCM3, MCM5, MELK, MRPL12, MSX1, MYCBP, NCAPG, NEK2,
NUP98, ODC1, PBK, PMP22, PPP2R3C, PRC1, RFC5, RRM2, SERPINB9, SERPINE1, SHCBP1, SNRPA1, SOX9, SPDL1, TK1, TOP2A, TPM1, TPX2, TRIP13, TTK, UBE2C, YKT6, ZWINT
